Organism: Homo sapiens
Source: Harmonizome dataset RummaGEO Drug Perturbation Signatures
Set type: drug perturbation
Association: gene-drug perturbation associations by differential expression of gene following drug perturbation
Measurement: gene expression by RNA-seq

Increased expression (16):
B3GALT4, IGF2BP2, SLC34A2, FRMD3, LMO3, TENM1, ENTPD1, CDH2, DAPK2, LRRK2, CD44, GPR39, TMT1B, CORIN, RAB27A, CITED1

Decreased expression (68):
- ACACB (acetyl-CoA carboxylase beta)
- ADCY1 (adenylate cyclase 1)
- AIMP2 (aminoacyl tRNA synthetase complex interacting multifunctional protein 2)
- ARL4D (ARF like GTPase 4D)
- ATF5 (activating transcription factor 5)
- ATG4D (autophagy related 4D cysteine peptidase)
- ATP1A3 (ATPase Na+/K+ transporting subunit alpha 3)
- ATP5F1B (ATP synthase F1 subunit beta)
- BSG (basigin (Ok blood group))
- CHAC1 (ChaC glutathione specific gamma-glutamylcyclotransferase 1)
- CLUH (CLUH binding protein of NUMT mRNA)
- COX6A1 (cytochrome c oxidase subunit 6A1)
- CUX2 (cut like homeobox 2)
- DDIT3 (DNA damage inducible transcript 3)
- DEFB1 (defensin beta 1)
- DNAH5 (dynein axonemal heavy chain 5)
- ELOA2 (elongin A2)
- EPHX1 (epoxide hydrolase 1)
- F8A2 (coagulation factor VIII associated 2)
- F8A3 (coagulation factor VIII associated 3)
- FBXO32 (F-box protein 32)
- GAPDH (glyceraldehyde-3-phosphate dehydrogenase)
- GATA5 (GATA binding protein 5)
- GDF15 (growth differentiation factor 15)
- GNG3 (G protein subunit gamma 3)
- GNPDA1 (glucosamine-6-phosphate deaminase 1)
- GOLT1A (golgi transport 1A)
- GPC1 (glypican 1)
- GPR143 (G protein-coupled receptor 143)
- GSTK1 (glutathione S-transferase kappa 1)
- HIGD2A (HIG1 hypoxia inducible domain family member 2A)
- HLA-B (major histocompatibility complex, class I, B)
- ID3 (inhibitor of DNA binding 3)
- KLHDC7B (kelch domain containing 7B)
- LONP1 (lon peptidase 1, mitochondrial)
- MAPK4 (mitogen-activated protein kinase 4)
- MARS1 (methionyl-tRNA synthetase 1)
- MDH2 (malate dehydrogenase 2)
- MEGF8 (multiple EGF like domains 8)
- MKNK2 (MAPK interacting serine/threonine kinase 2)
- MRPL12 (mitochondrial ribosomal protein L12)
- MRPL4 (mitochondrial ribosomal protein L4)
- NCS1 (neuronal calcium sensor 1)
- NDUFB7 (NADH:ubiquinone oxidoreductase subunit B7)
- NFE2L1 (NFE2 like bZIP transcription factor 1)
- NHERF1 (NHERF family PDZ scaffold protein 1)
- NIBAN1 (niban apoptosis regulator 1)
- OGDH (oxoglutarate dehydrogenase)
- OLFM1 (olfactomedin 1)
- PIM3 (Pim-3 proto-oncogene, serine/threonine kinase)
- PPIF (peptidylprolyl isomerase F)
- PSAT1 (phosphoserine aminotransferase 1)
- RAP1GAP (RAP1 GTPase activating protein)
- SDHA (succinate dehydrogenase complex flavoprotein subunit A)
- SESN2 (sestrin 2)
- SLC25A6 (solute carrier family 25 member 6)
- SLC27A4 (solute carrier family 27 member 4)
- SLC30A2 (solute carrier family 30 member 2)
- SLC7A1 (solute carrier family 7 member 1)
- SNTA1 (syntrophin alpha 1)
- ST3GAL4 (ST3 beta-galactoside alpha-2,3-sialyltransferase 4)
- STK32C (serine/threonine kinase 32C)
- SYT7 (synaptotagmin 7)
- TAF4B (TATA-box binding protein associated factor 4b)
- TMEM74B (transmembrane protein 74B)
- TRIB3 (tribbles pseudokinase 3)
- TRIM16 (tripartite motif containing 16)
- TSPAN33 (tetraspanin 33)

Set: GSE112202_4_v_0_digoxin_human
gender age /variation tert wild type tumor histology follicular thyroid cancer oncocytic variant agent none non medullary carcinoma vs gender age /variation tert mutant tumor histology thyroid cancer agent digoxin non medullary carcinoma (RummaGEO, )
Study: GSE112202
Link: https://rummageo.com/term-search?q=GSE112202
